metitepine-3231
Homo sapiens, Harmonizome dataset CMAP Signatures of Differentially Expressed Genes for Small Molecules

Set type: small molecule perturbation
Association: gene-small molecule associations by differential expression of gene following small molecule perturbation
Measurement: gene expression by microarray

Increased expression (100):
TCP11L1, ATF3, SLIT1, MST1, ZNF345, CYP26B1, PI4K2A, ACADS, NEB, CCPG1, RIMS2, GNG3, STK17A, TPP1, INSIG1, ARID5A, ICOS, RPS6KA2, ADTRP, ZNF646, PRELID3A, TSC22D4, ATN1, SERHL2, IBSP,
CYP4F8, NME5, RELB, PBXIP1, SH3BP2, TRA2A, CLTA, PSG11, PLAU, NYNRIN, POU3F1, SCD, EFR3B, ATP10B, FAM182B, SIRT4, DUSP4, SRCAP, H6PD, DDIT3, ANXA2P1, DOK3, APOC1, MR1, NRG2,
COQ8B, ZNF358, ENTPD1, CD22, LPIN1, KLF6, COL3A1, HLA-DPA1, STATH, ADGRB3, AQP1, IFIT1, ZSCAN12, SLC7A11, PER1, TMT1A, ISG20, TMPRSS2, SLCO4C1, NPTX1, PLA2G2A, NSUN6, NDRG2, POU3F4, CASP4,
PPP1R15A, MAFF, DDIT4, LTB4R, MYL4, NFKBIL1, CDK13, PLA2G3, CEACAM7, YIPF2, GHRHR, RND1, LILRB3, CDHR2, AGRN, RIMS3, CD8A, TMEFF1, DNAJB9, KLHL24, MAPK7, PITPNM1, TTC38, DUOX1, NDUFB7

Decreased expression (98):
- ABCC2 (ATP binding cassette subfamily C member 2)
- AQP7 (aquaporin 7)
- BFSP1 (beaded filament structural protein 1)
- BMP4 (bone morphogenetic protein 4)
- C1orf54 (chromosome 1 open reading frame 54)
- C1QTNF3 (C1q and TNF related 3)
- C5AR2 (complement C5a receptor 2)
- CBX8 (chromobox 8)
- CCDC198 (coiled-coil domain containing 198)
- CCDC85C (coiled-coil domain containing 85C)
- CDK20 (cyclin dependent kinase 20)
- CEBPA (CCAAT enhancer binding protein alpha)
- CENPO (centromere protein O)
- CES1 (carboxylesterase 1)
- CFAP45 (cilia and flagella associated protein 45)
- CNR2 (cannabinoid receptor 2)
- CYP17A1 (cytochrome P450 family 17 subfamily A member 1)
- DNMT3A (DNA methyltransferase 3 alpha)
- DPYS (dihydropyrimidinase)
- DUSP2 (dual specificity phosphatase 2)
- FAAP100 (FA core complex associated protein 100)
- FADS2 (fatty acid desaturase 2)
- FAM131A (family with sequence similarity 131 member A)
- FKBP5 (FKBP prolyl isomerase 5)
- FLJ21369
- FRS2 (fibroblast growth factor receptor substrate 2)
- FSTL3 (follistatin like 3)
- GAMT (guanidinoacetate N-methyltransferase)
- H4C4 (H4 clustered histone 4)
- H4C6 (H4 clustered histone 6)
- HERC3 (HECT and RLD domain containing E3 ubiquitin protein ligase 3)
- HOXC5 (homeobox C5)
- IL1RAPL2 (interleukin 1 receptor accessory protein like 2)
- INPP1 (inositol polyphosphate-1-phosphatase)
- IRF2BP1 (interferon regulatory factor 2 binding protein 1)
- KCNQ3 (potassium voltage-gated channel subfamily Q member 3)
- KIAA0319L (KIAA0319 like)
- LDHB (lactate dehydrogenase B)
- LHX6 (LIM homeobox 6)
- LIME1 (Lck interacting transmembrane adaptor 1)
- LINS1 (lines homolog 1)
- LOC100286895 (cell division cycle 27 homolog pseudogene)
- LRP2 (LDL receptor related protein 2)
- LYL1 (LYL1 basic helix-loop-helix family member)
- LYZ (lysozyme)
- MC1R (melanocortin 1 receptor)
- MCC (MCC regulator of Wnt signaling pathway)
- MID2 (midline 2)
- MRPS18C (mitochondrial ribosomal protein S18C)
- MTSS2 (MTSS I-BAR domain containing 2)
- MYO1E (myosin IE)
- NLGN1 (neuroligin 1)
- NOCT (nocturnin)
- NPFFR1 (neuropeptide FF receptor 1)
- NUDT18 (nudix hydrolase 18)
- OR7A10 (olfactory receptor family 7 subfamily A member 10)
- OR7E156P (olfactory receptor family 7 subfamily E member 156 pseudogene)
- PGR (progesterone receptor)
- PODNL1 (podocan like 1)
- POMT2 (protein O-mannosyltransferase 2)
- POP1 (POP1 ribonuclease P/MRP subunit)
- PRICKLE3 (prickle planar cell polarity protein 3)
- PRSS16 (serine protease 16)
- RAB3A (RAB3A, member RAS oncogene family)
- RASAL1 (RAS protein activator like 1)
- RCAN3 (regulator of calcineurin 3)
- RELN (reelin)
- RIN1 (Ras and Rab interactor 1)
- RNASEL (ribonuclease L)
- RNPEPL1 (arginyl aminopeptidase like 1)
- ROM1 (retinal outer segment membrane protein 1)
- RSPH14 (radial spoke head 14 homolog)
- SERGEF (secretion regulating guanine nucleotide exchange factor)
- SIGLEC15 (sialic acid binding Ig like lectin 15)
- SLC12A8 (solute carrier family 12 member 8)
- SLC22A14 (solute carrier family 22 member 14)
- SLC2A8 (solute carrier family 2 member 8)
- SLC47A1 (solute carrier family 47 member 1)
- SLC67A1-AS (SLC67A1 antisense RNA)
- SLC68A1 (solute carrier family 68 member 1)
- SPRY2 (sprouty RTK signaling antagonist 2)
- STAB2 (stabilin 2)
- STARD5 (StAR related lipid transfer domain containing 5)
- TRAIP (TRAF interacting protein)
- TRIM25 (tripartite motif containing 25)
- TSPYL2 (TSPY like 2)
- TTLL1 (TTL family tubulin polyglutamylase complex subunit L1)
- TUBA3C (tubulin alpha 3c)
- UNC93B1 (unc-93B1 regulator of TLR signaling)
- WDR62 (WD repeat domain 62)
- ZIC3 (Zic family zinc finger 3)
- ZNF134 (zinc finger protein 134)
- ZNF34 (zinc finger protein 34)
- ZNF350 (zinc finger protein 350)
- ZNF696 (zinc finger protein 696)
- ZNF778 (zinc finger protein 778)
- ZNF862 (zinc finger protein 862)
- ZW10 (zw10 kinetochore protein)
